Set: LJP005 A375 24H-PF-477736-1.11
Species: Homo sapiens
Database: Enrichr library LINCS L1000 Chem Pert
Set type: genes differentially expressed after treatment with a drug or compound
Resource: https://clue.io/

Up-regulated or higher (115):
- ZMAT3 (zinc finger matrin-type 3)
- BAX (BCL2 associated X, apoptosis regulator)
- KLF4 (KLF transcription factor 4)
- COBLL1 (cordon-bleu WH2 repeat protein like 1)
- UFM1 (ubiquitin fold modifier 1)
- CARS1 (cysteinyl-tRNA synthetase 1)
- RELB (RELB proto-oncogene, NF-kB subunit)
- XPOT (exportin for tRNA)
- NFKB2 (nuclear factor kappa B subunit 2)
- DDB2 (damage specific DNA binding protein 2)
- TNFRSF10B (TNF receptor superfamily member 10b)
- HMOX1 (heme oxygenase 1)
- MTSS1 (MTSS I-BAR domain containing 1)
- PYCR1 (pyrroline-5-carboxylate reductase 1)
- RRP12 (ribosomal RNA processing 12 homolog)
- GDF15 (growth differentiation factor 15)
- TRIAP1 (TP53 regulated inhibitor of apoptosis 1)
- HERPUD1 (homocysteine inducible ER protein with ubiquitin like domain 1)
- NR4A2 (nuclear receptor subfamily 4 group A member 2)
- FDXR (ferredoxin reductase)
- H2BC5 (H2B clustered histone 5)
- SHMT2 (serine hydroxymethyltransferase 2)
- HES1 (hes family bHLH transcription factor 1)
- DDIT3 (DNA damage inducible transcript 3)
- RPS27L (ribosomal protein S27 like)
- GCH1 (GTP cyclohydrolase 1)
- EPRS1 (glutamyl-prolyl-tRNA synthetase 1)
- SERPINB5 (serpin family B member 5)
- XBP1 (X-box binding protein 1)
- CSTA (cystatin A)
- SESN1 (sestrin 1)
- LONP2 (lon peptidase 2, peroxisomal)
- SLC38A2 (solute carrier family 38 member 2)
- TRD (T cell receptor delta locus)
- HAX1 (HCLS1 associated protein X-1)
- TRIB3 (tribbles pseudokinase 3)
- BIRC3 (baculoviral IAP repeat containing 3)
- JUNB (JunB proto-oncogene, AP-1 transcription factor subunit)
- JCHAIN (joining chain of multimeric IgA and IgM)
- PHLDA3 (pleckstrin homology like domain family A member 3)
- INPP1 (inositol polyphosphate-1-phosphatase)
- BTG2 (BTG anti-proliferation factor 2)
- SQSTM1 (sequestosome 1)
- ANKRA2 (ankyrin repeat family A member 2)
- FHL2 (four and a half LIM domains 2)
- CIAPIN1 (cytokine induced apoptosis inhibitor 1)
- CD55 (CD55 molecule (Cromer blood group))
- MOCOS (molybdenum cofactor sulfurase)
- TNFSF4 (TNF superfamily member 4)
- CDC42BPA (CDC42 binding protein kinase alpha)
- DYRK3 (dual specificity tyrosine phosphorylation regulated kinase 3)
- ATF4 (activating transcription factor 4)
- YARS1 (tyrosyl-tRNA synthetase 1)
- N4BP2L2 (NEDD4 binding protein 2 like 2)
- SLC1A4 (solute carrier family 1 member 4)
- IARS1 (isoleucyl-tRNA synthetase 1)
- AQP3 (aquaporin 3 (Gill blood group))
- WARS1 (tryptophanyl-tRNA synthetase 1)
- GARS1 (glycyl-tRNA synthetase 1)
- IGHM (immunoglobulin heavy constant mu)
- CEBPB (CCAAT enhancer binding protein beta)
- ITGAM (integrin subunit alpha M)
- PCK2 (phosphoenolpyruvate carboxykinase 2, mitochondrial)
- DSP (desmoplakin)
- GADD45A (growth arrest and DNA damage inducible alpha)
- S100A14 (S100 calcium binding protein A14)
- SARS1 (seryl-tRNA synthetase 1)
- PCDH9 (protocadherin 9)
- NGRN (neugrin, neurite outgrowth associated)
- STC2 (stanniocalcin 2)
- TIGAR (TP53 induced glycolysis regulatory phosphatase)
- RGS16 (regulator of G protein signaling 16)
- ATF3 (activating transcription factor 3)
- IFRD1 (interferon related developmental regulator 1)
- GOT1 (glutamic-oxaloacetic transaminase 1)
- ASNS (asparagine synthetase (glutamine-hydrolyzing))
- ASS1 (argininosuccinate synthase 1)
- PMAIP1 (phorbol-12-myristate-13-acetate-induced protein 1)
- EGR1 (early growth response 1)
- IER5 (immediate early response 5)
- HSPA9 (heat shock protein family A (Hsp70) member 9)
- FUT1 (fucosyltransferase 1 (H blood group))
- NEAT1 (nuclear paraspeckle assembly transcript 1)
- EGR3 (early growth response 3)
- FAS (Fas cell surface death receptor)
- LRRN3 (leucine rich repeat neuronal 3)
- SAMSN1 (SAM domain, SH3 domain and nuclear localization signals 1)
- TRDV3 (T cell receptor delta variable 3)
- AVPI1 (arginine vasopressin induced 1)
- MAST4 (microtubule associated serine/threonine kinase family member 4)
- PTP4A1 (protein tyrosine phosphatase 4A1)
- H2AC6 (H2A clustered histone 6)
- IFI27 (interferon alpha inducible protein 27)
- SLC19A2 (solute carrier family 19 member 2)
- TRIM22 (tripartite motif containing 22)
- LGR5 (leucine rich repeat containing G protein-coupled receptor 5)
- NUPR1 (nuclear protein 1, transcriptional regulator)
- ACSL1 (acyl-CoA synthetase long chain family member 1)
- TOB1 (transducer of ERBB2, 1)
- LPAR6 (lysophosphatidic acid receptor 6)
- RGS1 (regulator of G protein signaling 1)
- H2BC12 (H2B clustered histone 12)
- CTH (cystathionine gamma-lyase)
- H2BC12L (H2B clustered histone 12 like)
- CDKN1A (cyclin dependent kinase inhibitor 1A)
- HSPA4L (heat shock protein family A (Hsp70) member 4 like)
- SLC30A1 (solute carrier family 30 member 1)
- NARS1 (asparaginyl-tRNA synthetase 1)
- SCGB2A2 (secretoglobin family 2A member 2)
- DUSP1 (dual specificity phosphatase 1)
- OGT (O-linked N-acetylglucosamine (GlcNAc) transferase)
- ACTA2 (actin alpha 2, smooth muscle)
- GSE1 (Gse1 coiled-coil protein)
- DNAJC12 (DnaJ heat shock protein family (Hsp40) member C12)
- COL4A5 (collagen type IV alpha 5 chain)

Down-regulated or lower (87):
- TPM4 (tropomyosin 4)
- GPRC5B (G protein-coupled receptor class C group 5 member B)
- MYBL1 (MYB proto-oncogene like 1)
- CALM3 (calmodulin 3)
- E2F2 (E2F transcription factor 2)
- RARRES1 (retinoic acid receptor responder 1)
- PTPRZ1 (protein tyrosine phosphatase receptor type Z1)
- BIRC5 (baculoviral IAP repeat containing 5)
- DSCC1 (DNA replication and sister chromatid cohesion 1)
- KIF15 (kinesin family member 15)
- ANXA1 (annexin A1)
- HSPA8 (heat shock protein family A (Hsp70) member 8)
- STMN1 (stathmin 1)
- SPARCL1 (SPARC like 1)
- TRIP13 (thyroid hormone receptor interactor 13)
- FCGRT (Fc gamma receptor and transporter)
- TPM1 (tropomyosin 1)
- SERPINA3 (serpin family A member 3)
- PRSS23 (serine protease 23)
- SAP30 (Sin3A associated protein 30)
- ADD3 (adducin 3)
- MKI67 (marker of proliferation Ki-67)
- MCM2 (minichromosome maintenance complex component 2)
- RRM2 (ribonucleotide reductase regulatory subunit M2)
- MCM4 (minichromosome maintenance complex component 4)
- HELLS (helicase, lymphoid specific)
- AKR1B1 (aldo-keto reductase family 1 member B)
- GINS1 (GINS complex subunit 1)
- LMNB2 (lamin B2)
- DCK (deoxycytidine kinase)
- FABP7 (fatty acid binding protein 7)
- NUSAP1 (nucleolar and spindle associated protein 1)
- DNAJC9 (DnaJ heat shock protein family (Hsp40) member C9)
- MELK (maternal embryonic leucine zipper kinase)
- CENPA (centromere protein A)
- RAD54B (RAD54 homolog B)
- IQGAP2 (IQ motif containing GTPase activating protein 2)
- DPYSL2 (dihydropyrimidinase like 2)
- KIF11 (kinesin family member 11)
- ALDOC (aldolase, fructose-bisphosphate C)
- AK4 (adenylate kinase 4)
- MAD2L1 (mitotic arrest deficient 2 like 1)
- TMEM158 (transmembrane protein 158)
- MGP (matrix Gla protein)
- ASF1B (anti-silencing function 1B histone chaperone)
- SRPX (sushi repeat containing protein X-linked)
- KCTD12 (potassium channel tetramerization domain containing 12)
- MCM10 (minichromosome maintenance 10 replication initiation factor)
- MSH2 (mutS homolog 2)
- NTS (neurotensin)
- IDO1 (indoleamine 2,3-dioxygenase 1)
- HMGB1 (high mobility group box 1)
- DPYSL3 (dihydropyrimidinase like 3)
- SKP2 (S-phase kinase associated protein 2)
- CCNA2 (cyclin A2)
- COL1A2 (collagen type I alpha 2 chain)
- AURKB (aurora kinase B)
- NCAPG2 (non-SMC condensin II complex subunit G2)
- CDK1 (cyclin dependent kinase 1)
- DLGAP5 (DLG associated protein 5)
- LSM3 (LSM3 homolog, U6 small nuclear RNA and mRNA degradation associated)
- MCM5 (minichromosome maintenance complex component 5)
- SORBS3 (sorbin and SH3 domain containing 3)
- MCAM (melanoma cell adhesion molecule)
- COL4A2 (collagen type IV alpha 2 chain)
- CCNF (cyclin F)
- RFC5 (replication factor C subunit 5)
- FABP5 (fatty acid binding protein 5)
- FSTL1 (follistatin like 1)
- IGF2BP3 (insulin like growth factor 2 mRNA binding protein 3)
- MYBL2 (MYB proto-oncogene like 2)
- TGFBR2 (transforming growth factor beta receptor 2)
- FZD7 (frizzled class receptor 7)
- HOXB7 (homeobox B7)
- LMNB1 (lamin B1)
- MBOAT7 (membrane bound acylglycerophosphatidylinositol O-acyltransferase MBOAT7)
- GINS2 (GINS complex subunit 2)
- NES (nestin)
- KIF18B (kinesin family member 18B)
- ARHGEF6 (Rac/Cdc42 guanine nucleotide exchange factor 6)
- EFEMP1 (EGF-like fibulin extracellular matrix protein 1)
- SPC25 (SPC25 component of NDC80 kinetochore complex)
- BUB1 (BUB1 mitotic checkpoint serine/threonine kinase)
- ID1 (inhibitor of DNA binding 1)
- TMEM97 (transmembrane protein 97)
- PODXL (podocalyxin like)
- SPTBN1 (spectrin beta, non-erythrocytic 1)
